Organism: Homo sapiens
Source: Enrichr library LINCS L1000 Chem Pert
Set type: genes differentially expressed after treatment with a drug or compound
Resource: https://clue.io/

Up-regulated or higher (111):
ABCF2, ABR, ACSBG1, ACTL7A, ADAR, ADCY9, ADH5, AK2, AKAP13, AKR1C3, ALDH6A1, ALPG, ALPK3, ANK2, ANXA2P2, AP1S1, AP1S2, APOC1, APOE, ARHGAP19, ARL3, ARRB2, ASMTL, ATF4, ATG3,
ATP2A3, ATP6V0E1, ATP6V1C1, ATXN1, BBIP1, BICD2, BRD3OS, BTBD7, CARMIL1, CCDC144A, CCDC15, CCL5, CD209, CD93, CEP85, CHKB, CHL1, CHMP4A, CIB2, CLEC4A, CLN5, CNDP2, COPZ2, CPNE3, DICER1,
DLG1, DOCK2, EHD1, EHMT1, EIF2S2, EPHB1, ESR1, FAM53B, FBXO11, FGFR4, GAPDH, GAR1, GLP2R, GLRX, GNL3L, GPD2, GPX1, GRM5, GYG2, GYS1, HADHA, IDH2, IDH3A, IFI44L, IGHM,
IL1R2, ITGA7, KAT8, KCNAB1, KNG1, L1CAM, LAMB4, LAMP2, LHX1, LSM14A, LYRM1, MAGEB2, MARS1, MRM1, MTCL1, NAV2, NOX1, NPAS2, ODAD2, OGFOD2, OPRM1, PLS1, PPP2R5D, PRDX3, PRKCI,
PRR16, PSMB10, PTK2B, RBM6, REX1BD, RREB1, SLC26A1, TBPL1, TMT1A, UFM1, ZNF132

Down-regulated or lower (71):
- AKR1B1 (aldo-keto reductase family 1 member B)
- ALX3 (ALX homeobox 3)
- ANKEF1 (ankyrin repeat and EF-hand domain containing 1)
- APBA1 (amyloid beta precursor protein binding family A member 1)
- APOC4 (apolipoprotein C4)
- ARL4D (ARF like GTPase 4D)
- ASAP2 (ArfGAP with SH3 domain, ankyrin repeat and PH domain 2)
- ASGR2 (asialoglycoprotein receptor 2)
- ASH1L (ASH1 like histone lysine methyltransferase)
- ATP2B2 (ATPase plasma membrane Ca2+ transporting 2)
- BHMT2 (betaine--homocysteine S-methyltransferase 2)
- BRCA2 (BRCA2 DNA repair associated)
- BTF3P11 (basic transcription factor 3 pseudogene 11)
- C1orf35 (chromosome 1 open reading frame 35)
- C6orf62 (chromosome 6 open reading frame 62)
- CASP6 (caspase 6)
- CCN2 (cellular communication network factor 2)
- CD84 (CD84 molecule)
- CDK6 (cyclin dependent kinase 6)
- CENPS (centromere protein S)
- CHI3L1 (chitinase 3 like 1)
- CREB3L1 (cAMP responsive element binding protein 3 like 1)
- CTAGE11P (CTAGE family member 11, pseudogene)
- CUL4B (cullin 4B)
- CYP51A1 (cytochrome P450 family 51 subfamily A member 1)
- CYTH1 (cytohesin 1)
- DIPK2B (divergent protein kinase domain 2B)
- EML3 (EMAP like 3)
- EPS15 (epidermal growth factor receptor pathway substrate 15)
- FAM131B (family with sequence similarity 131 member B)
- FAM174B (family with sequence similarity 174 member B)
- FKBP4 (FKBP prolyl isomerase 4)
- GATA1 (GATA binding protein 1)
- GLMN (glomulin)
- GOLPH3L (golgi phosphoprotein 3 like)
- H3C12 (H3 clustered histone 12)
- HNRNPAB (heterogeneous nuclear ribonucleoprotein A/B)
- HOXD12 (homeobox D12)
- HTR2C (5-hydroxytryptamine receptor 2C)
- IREB2 (iron responsive element binding protein 2)
- ITGA2B (integrin subunit alpha 2b)
- KAT6B (lysine acetyltransferase 6B)
- KAT7 (lysine acetyltransferase 7)
- KHDRBS3 (KH RNA binding domain containing, signal transduction associated 3)
- KIF18B (kinesin family member 18B)
- KLHL21 (kelch like family member 21)
- LIPA (lipase A, lysosomal acid type)
- MAU2 (MAU2 sister chromatid cohesion factor)
- NOSIP (nitric oxide synthase interacting protein)
- NPM1 (nucleophosmin 1)
- NPM3 (nucleophosmin/nucleoplasmin 3)
- PAXBP1 (PAX3 and PAX7 binding protein 1)
- PCM1 (pericentriolar material 1)
- POLR1HASP (POLR1H antisense, pseudogene)
- PRY (PTPN13 like Y-linked)
- SESN1 (sestrin 1)
- SHTN1 (shootin 1)
- SLC25A14 (solute carrier family 25 member 14)
- SPEN (spen family transcriptional repressor)
- STAT3 (signal transducer and activator of transcription 3)
- TRAPPC3 (trafficking protein particle complex subunit 3)
- XPO7 (exportin 7)
- ZNF839 (zinc finger protein 839)
- ZNF84 (zinc finger protein 84)
- ZNF93 (zinc finger protein 93)
- ZNRF4 (zinc and ring finger 4)
- ZSCAN12 (zinc finger and SCAN domain containing 12)
- ZSCAN16 (zinc finger and SCAN domain containing 16)
- ZYX (zyxin)
- ZZEF1 (zinc finger ZZ-type and EF-hand domain containing 1)
- ZZZ3 (zinc finger ZZ-type containing 3)

Gene set: CPC019 MCF7 6H-BRD-K35424586-10.0
